Set: TUL
Species: Homo sapiens
Database: Enrichr library LINCS L1000 Chem Pert Consensus Sigs
Set type: genes differentially expressed after treatment with a drug or compound
Resource: https://maayanlab.cloud/sigcom-lincs/#/Download

Up-regulated or higher (245):
RAD51, AHCY, TM4SF4, RNASE2, DKK1, SLC39A4, INAVA, APRT, UCK2, NOP14, GRPEL1, MRPS34, RUVBL2, PRDX4, PCNA, DRAP1, AUP1, CCT7, EXOSC4, POLR2I, PROM1, GOLGA8A, CLU, HSPA8, ITPA,
PPAN, TRIM29, MYCBP, DFFA, CP, HSPH1, TOMM40, MYBBP1A, MSLN, UFC1, ZNF593, S100P, NDUFV1, IGFBP2, AK2, UQCRFS1, WSB1, METRN, PFAS, BOP1, DDX56, TWNK, EIF6, PPIF, ATIC,
MUC5AC, MCOLN1, UQCRC1, EIF5, CSK, GEMIN4, CTSG, SDC1, MMP2, QDPR, KRT7, EXT1, TFRC, MRPS12, MT1G, TRIP13, ZNF574, RNH1, NDUFB2, ATP5F1D, EBNA1BP2, POLR2H, S100A2, SULF1, ZDHHC24,
FCN3, AZU1, PFKP, CDC25A, TIMM10, TIMM13, BYSL, DSCC1, ALG5, SERPING1, MRPL23, TESC, RRP9, APEH, SCRG1, CNR1, SHB, FABP5, PRSS21, MT1X, MRPL11, AMIGO2, AKR1C2, DUSP3, VPS51,
SMAD1, FADD, MRTO4, PGLS, ELANE, CADM1, GPX7, SNX7, MRPL20, NNMT, MRPS16, GLDC, FARSA, NLE1, CEBPA, DPH2, ZPR1, SLPI, DKC1, GPI, KLK5, TMEM97, ARHGDIA, CHEK1, ORM1,
MTG1, NPM3, MS4A3, PXMP2, CTPS1, CLUH, PRTN3, HSPE1, NHP2, AKAP1, POLD2, PPP1R14B, MRPL4, BDH1, PRMT1, CENPX, NOP16, ALDOA, CDC45, BCS1L, SRM, ERGIC3, SRPRB, ATP5MC1, TMEM147,
MT1F, NOL6, IRAK1, SLC75A1, LAMP5, CCDC51, EIF4A1, AGPAT5, MRPL12, GINS2, PMVK, MYC, RBP4, EXOSC5, FPGS, COLEC11, PUF60, DCTPP1, SST, PEG3, MUC16, IMPDH2, CAD, PPRC1, SAC3D1,
NME1, GTF3A, PGAM1, LPL, C1QBP, AKAP8, COMP, RPIA, KRT14, NXN, PNP, ACD, SLC12A2, MPO, FST, NPTX2, ASL, MTCH2, GRK2, LAP3, ISOC2, HMGA1, WDR74, EIF2B4, RAB5C,
TENT4A, THBS2, PDSS1, ALG8, SF3A2, PENK, MCM7, TRIM28, MT1E, IFRD2, MKKS, CDK6, TTLL12, NME4, EIF4EBP1, PFKL, SYNM, NPR1, FAM216A, TXLNA, HPD, CHD1L, CCDC85B, NAA10, CCNE1,
ITGB4, TYMS, TIMM8B, GRWD1, PEBP1, MAMLD1, CEBPD, JADE2, RRS1, WDR3, IMP4, SCAND1, NOP56, YIF1A, CARM1, PNO1, AIMP2, AOPEP, TENT5A, DPP3

Down-regulated or lower (242):
PDK4, COLEC12, DMXL1, CDH1, NPC2, SLC7A11, VCAN, IL6ST, PSIP1, P3H2, PNRC1, PMEL, SALL1, GABBR1, SIDT2, CD55, CENPU, PFKM, NR3C2, ATP6V1D, SELL, LY96, SAT1, BTG1, TSC22D3,
HSDL2, HOPX, CLDND1, HLA-DRA, IL1B, YWHAH, CD36, STX1A, JCHAIN, AIDA, CREG1, ADD3, NPY1R, CNN3, PHLDA2, MAGED2, PTK2B, GPR65, PLCB1, MYBL1, HMGB2, KRT15, TMT1A, RNF11, CDK2,
OGN, MYOF, OLFM1, ISG20, ELOVL5, FAM8A1, RAB5B, CAMK2N1, ARHGEF3, ZNF277, SEC62, ATP6V1A, SH3BGRL, RPS6KC1, PLA2G2A, NRIP3, SERPINE2, CST1, SERPINI1, GDF15, MAFB, AHNAK, NEK2, RAD23B, SERPINB9,
AFF1, CAP2, COL5A2, OXR1, PLAAT4, HLA-DPA1, CKB, PARM1, LDB2, BTG2, GULP1, NAMPT, SERPINA1, RGS16, FN1, EPHB2, KLF10, QPCT, SLC19A2, ADAM28, IFT57, C5AR1, BNIP3L, PPP3CA, TOP2A,
ITGAM, IFI16, SERINC5, BIRC3, CRYBG1, GABARAPL1, CREBL2, CDKN1C, RBM47, DDIT4, HERPUD1, INPP4B, LRRC17, EGR2, UBE2A, ARMCX2, COL4A5, FAXDC2, NOTCH2, LRBA, CCL2, EHF, PLAT, TBC1D9, MATN2,
APOBEC3G, CCNG2, CD74, LTA4H, NOTCH2NLA, ITPR1, SCNN1A, HSD11B2, CLIC4, EPB41L3, SYT1, ANXA2, SRPK2, TNNC1, EIF4G3, TIPARP, TTC39A, XBP1, GREB1, G0S2, RHOBTB3, CYBB, EPB41L2, PTGER4, TFF3,
ARG2, DUSP5, CELSR1, ABCA8, SHTN1, FZD5, CTR9, SULT1C2, GJA1, NUPR1, HSPA13, WLS, NAV3, MITF, TFF1, ASPM, ADA2, CDKN1A, DOCK9, NT5E, SPAG1, IGFBP5, PEG10, JUN, GLRX,
TAOK3, PXN, HMGN4, CYP1B1, PLPP3, KLF2, TCEAL9, TLR3, LGALS1, DUSP4, TMEM255A, SEL1L, SGK1, NAV2, CADPS2, PCCA, BASP1, FYN, RDH11, RRAS, CPVL, IGF2BP3, PLEKHA5, SIRT3, PDGFD,
IDH1, SCPEP1, SLC35A5, MARCKSL1, CDK14, CAPG, DCPH1, TNFSF10, TUFT1, HMOX1, JARID2, ATF3, RALB, NUSAP1, ARHGAP6, FCN1, RGS2, CD52, LXN, ADGRE5, NRGN, R3HDM2, MLPH, PRKAR1A, DNAJB9,
TUBB2A, ARL6IP5, CLCN3, SESN1, CAV1, HECA, EGR3, PPBP, ACSL1, HSPB8, YPEL5, RGS10, SLC25A4, LEF1, ENO2, PRAME, IER3
